Organism: Homo sapiens
Source: Enrichr library SysMyo Muscle Gene Sets
Set type: genes differentially expressed in disease samples or models against controls
Resource: http://sys-myo.rhcloud.com/

Up-regulated or higher (159):
ADAMTS14 AMH ANO7L1 APCDD1L APOC1P1 ASPHD1 ATAD3B ATP2B2 BICDL1 BICDL2 C1QTNF12 C3orf22 C4BPA CAMKV CARM1 CCDC27 CDK5R2 CEMP1 CES1P1 CFAP100 CIT CLDN16 CLDN4 CMKLR1 CPNE9
CRB3 CREB3L1 CTA-280A3__B.2 CTB-12A17.2 CTB-58E17.5 CYP4F22 DEFB1 DKKL1P1 DUSP9 EDN2 EPN2-AS1 FAM215A GABRG3-AS1 GCC2-AS1 GLYCTK GOPC GRAMD2A GRIK1-AS1 H1-8 H2AC7 HPDL HTR7 IL4R INPP5D IRX4
KCNJ4 KCNK13 KCNQ1DN KCNQ5 KCTD17 KISS1 KLC3 KRT24 LA16C-381G6.1 LCN2 LINC00475 LINC01180 LRFN4 LY6E LY6H MAPK4 MATN1 MCHR1 MEGF6 MGAT5B MIR3667HG MNMIP1 MRPS15 MSI1 MT3
MYO7A MYRF NAT14 NDOR1 NEK8 NKG7 NR3C2 NTSR1 NULL3 NXF5 PATE1 PGF PIK3R1 PNRC2 POM121L9P PPP1R14D RBBP8NL RECQL4 RIPPLY2 RP1-135L22.1 RP11-1072C15.6 RP11-127B20.2 RP11-128M1.1 RP11-285J16.1 RP11-36B6.1
RP11-443P15.2 RP11-452H21.4 RP11-463O9.2 RP11-464F9.20 RP11-475D12.2 RP11-489E7.4 RP11-513O13.1 RP11-63B19.1 RP11-6N17.1 RP11-74E22.8 RP11-7O11.3 RP11-856M7.1 RP11-960B9.2 RP13-452N2.1 RP5-1033E15.3 RPL3P7 RPL7P52 RPLP2P1 SCGB3A1 SCN5A SDC1 SHISA7 SLC16A6 SLC22A31 SLC25A10
SLC25A22 SLC25A47 SLC2A9 SLC30A3 SLC38A5 SLC52A1 SLC7A10 SLC7A2 SPATA31G1 SRARP SSTR5 STPG3 TEX19 TH TLE1 TMEM132A TMEM204 TMIGD2 TNFRSF18 TNXB TOX4P1 TRAV30 TSC22D1-AS1 TUSC8 VPS13A-AS1
VRTN WDR11 WNT4 XRRA1 ZDHHC8BP ZMYND15 ZNF425 ZNF808 ZP1

Gene list: MGS501 Human male quad oesophegal gastric or pancreatic cancer v healthy GSE34111
Study: GSE34111
